Gene list: RS-17053
Species: Homo sapiens
Database: Harmonizome dataset LINCS L1000 CMAP Chemical Perturbation Consensus Signatures
Set type: small molecule perturbation
Association: gene-small molecule associations by differential expression of gene following small molecule perturbation
Measurement: gene expression by L1000 assay

Increased expression (5):
- INSIG1 (insulin induced gene 1)
- MVD (mevalonate diphosphate decarboxylase)
- MSMO1 (methylsterol monooxygenase 1)
- SCD (stearoyl-CoA desaturase)
- HMGCS1 (3-hydroxy-3-methylglutaryl-CoA synthase 1)
